Diethylstilbestrol-2.8 mg/kg in Corn Oil-Rat-Liver-0.25d
Rattus norvegicus, Enrichr library DrugMatrix

Set type: genes differentially expressed in rat or human cells and tissues after a compound
Resource: https://ntp.niehs.nih.gov/drugmatrix/

Up-regulated or higher (298):
Ldlr Gdf15 Rpl23 Pon1 Cpt1a Acadl Cdc50a Cstb Rrp7a Pecr Papss1 Eif3g Mobp Cops2 Kat2b Echs1 Ptgis Bri3 Nr0b2 Cyp2e1 C10h5orf15 Dnajc12 Gusb Arf5 Serf2
Eif4ebp1 Amacr Cox19 Eef1b2 Itpa Degs1 Pole4 Cfi Capn15 Jtb Higd2a Ywhah Pcp4l1 Hfe Nudt4 Rps3a Mrpl41 Ccr5 Zeb1 Prdx4 Pxmp4 Sdf2l1 Marf1 Mtarc2 Tsku
Xirp1 Mgat3 Hspe1 Rps11 Eef1e1 Srm C8b Sec11a Cdc42 Acads Armc10 Mst1 Sod1 Pfdn1 Vps33b Atp5pb Ap2b1 Mrpl42 Exosc5 Atp5mf Faap24 Npm1 Serpina3n Iah1 Scp2
Kcna2 Pola2 Hmgn1 Rpl29 Serpini2 Cbs Nptxr Mrpl43 Grn Rarb Adh1c Lage3 Eif2s1 Tgm2 Kynu Cyp2c6 Serpina3m Ncln Net1 Sars1 Mgst1 Sub1 Rpsa Nsa2 Timm8a1
Tat Polr2i Osbpl9 Calm2 Hal Mrps5 Rps10 Katnbl1 Fem1b Cited4 Cox7b Rack1 Apoa5 Rbbp7 Hp Mphosph8 Rbm8a Apoa1 Adi1 Akr1d1 Copb2 Smad5 Slk Ran Rab29
Enpp2 Slc40a1 Peli1 Srsf11 Vtn Ephx2 Timm17a Akr1c14 Rps8 Ca2 Rpl10a Glyatl2 Mrfap1 Ibsp Nek6 Fabp1 Nit2 Pnpla2 Serpina3c Jagn1 Ugt2b15 Nedd8 Rab11a Apcs Rrad
C18h18orf32 Eif4a1 Perp Cdo1 Rps6 Ptgr1 Igfbp2 Tnfrsf9 Acadm Ces1c Ppm1f Pck1 Mrpl11 Prdx1 Rps17 Trnt1 Uso1 Itih4 Psma5 Fyco1 Nudt21 Plpp2 Usp2 Hmga2 RGD1563521
Otc Usp3 Sparc Dmgdh Sds Wdr12 Pgam1 Spon2 Orm1 RGD1561181 Snw1 Arl8b Cd63 Cyp2u1 Rps19 Hadh Vps51 C1qbp Atp5mc2 Fabp7 Pacc1 C1h11orf58 Pkdcc P4ha2 Cops9
Dohh Itih3 Isyna1 Pemt Atp5po P4hb Tnf Ccl6 Auh Rps20 Retsat Bsg Tcp1 Vdac3 Mapk14 Psmb3 Txn1 Tpsb2 Slc25a3 Rpl10 Ephx1 Hdip1 Aif1 Use1 Rai14
Slc25a30 Selenow Plac8 Mrpl17 Babam2 Mat2b Pnp Pccb Hsd17b2 Sult2a1 Ccdc126 Rheb Canx Snrpel1 Cyp1a2 Pxmp2 Asgr2 Ghdc Ak3 Arrdc2 Cox5a Hao2 Apc Ptpn7 Guca1a
Hprt1 Smim7 Inmt Hspb3 Pigr Mgat1 Slc27a2 Fkbp11 Vps29 Rbm39 Rbp1 Insig2 Glod5 Naxe Pgap6 Tmem126a Mrpl18 Retreg1 Agt Adra1b Lman1 Rps15 Cd1d1 Araf Atp7b
Cyb5a Tspan12 Exosc7 Qprt Ccng1 Ube2b Cavin3 Trir Rps5 Rpl6 Pfkfb1 Trim28 Ddx24 Avpr1a Olig1 Atp6ap2 Psma6 S100b Eif2s2 Btf3 Klkb1 Spcs3 Ttc1

Down-regulated or lower (302):
C4bpa, Lcat, Chmp5, Hnrnpm, Ca3, Gucy1b2, Yipf1, Hmgcs1, Ppa1, Lyve1, Mat1a, LOC120102456, Tram1, Lrp1, C5l1, Hrg, Uqcrc2, Fasn, Ctsf, CES5, Gck, C13h1orf115, Slc2a2, Mrps33, Ankrd13c,
Glul, Pdia3, HSD3B, Acat1, Sod2, Serp1, Stbd1, Prph, Ctsh, Banf1, Swi5, Gstm1, Gsta3, Map2k5, Slc22a7, Tmem256, Tmem248, Apoe, Clpx, Nipsnap3a, Amfr, Tmem135, Gsta2, Chdh, Asic3, Serpina10,
Cxcl12, Apoa2, Wbp1l, Pyroxd2, C4bpb, LOC685548, Nnt, Sdhb, Aldh3a2, Mgat4b, Thada, Cdv3l1, Csad, Enpp3, Fdft1, Pgrmc1, Acly, Tent2, Acsl4, Rpl39, Dars1, Rcbtb2, RGD1565889, Mrpl15, Ninj1,
Prodh2, Etfb, Akr7a3, Bach1, Zfp36, Haao, Ndufs2, Psmd4, Churc1, Ndufb5, Pnrc1, Cyp51, Gcgr, Tmem176a, Esd, Psmd2, Clcn1, Spp2, Aldh6a1, Tst, Hspa8, Rnf130, Rmnd5a, Cyp3a18, Adora3,
Ftcd, Crot, Aox1, Dhrs3, Tbca, Atp5mc3, Hnrnpk, Depp1, Ndufb8, C9, Eci3, Sult1a1, Pah, Tmem53, Tmem14c, Emc10, Ndufv2, Pgrmc2, Bkgd, Cyp2c22, Acaa1b, Ifrd1, Grpel1, Chpt1, Rcl1,
Cyp2c11, Ssr2, Stt3b, Gamt, Tmem205, Atp5f1a, Reep6, Gne, Acaa2, Acsl1, Rfc1, Sar1b, Txnip, Mif, Cxxc5, Fth1, Aifm1, Rpl35a, Nupr1, Alb, Cyp8b1, Comt, Nt5e, UGT1A6, Fads1,
C1s, Serpina11, Gk, Gls2, Smpdl3a, Vkorc1, Tsc22d1, Nsdhl, Rarres2, Cyp7a1, Samm50, Pbld1, Smim14, Cmbl, Grhpr, Pcbp1, Tars1, Cul3, Ndufb7, C2, Apoc1, Creg1, Acadvl, Dgat2, Upb1,
Gars1, Optn, Slc38a3, Tnfsf12, Dhtkd1, Tubb4b, Cyp3a23-3a1, Nme2, Hadhb, Lamp2, Gstt3, Dus1l, Wfdc2, Hhex, Tmed7, C3, Acox2, Ldhal1, Adhfe1, Gc, Zfand6, Ubl3, Smpd1, Lamp1, Lypla1,
Sqor, Mtarc1, As3mt, Psmb7, Hand1, Cpeb4, Tmbim6, Cideb, Srsf5, Ehhadh, Selenop, G6pc1, Acp2, Ccl22, Kank1, Id2, Osgin1, Gbe1, Stard10, Prodh1, Gnmt, Atp5f1c, Pttg1ip, Mrps23, Arhgef19,
Vmp1, F10, Slc19a2, Hsd17b10, Bckdhb, RGD1565157, Slc22a18, Ahcy, G0s2, LOC120101643, Rpl12, Tmem97, Phb2, Dnpep, Nrep, Isca2, Eef1g, Rnase4, Selenof, Slc10a1, Alas1, Ethe1, Tpt1, Carhsp1, Lhpp,
Cebpa, Mxd4, Havcr1, Tm4sf4, Pip5k1c, Hspa5, Slc6a13, Ldha, Fgb, Msmo1, Erp29, Cp, Ndufs7, Mag, Mdh2, Abat, Fetub, Tmed9, Urah, Zfp36l1, Gclm, Slc37a4, Cisd1, Echdc2, Sult1e1,
Tmem150a, Aadat, Pon2, Immt, Pmvk, Cyp2a2, Tmub1, Hsd17b6, Sigmar1, Cycs, Pgk1, Erlin1, Crat, Adss2, Shfl, Nfe2l2, Hacl1, Nr1h3, Nr1h4, Agpat2, Ddc, Oaf, Fbxo11, Sdf4, Cth,
Ugdh
